# AMZ2

Organism: Homo sapiens
Source: Harmonizome dataset CM4AI KOLF21J CRISPRi Gene Perturbation Atlas
Set type: gene perturbation
Association: gene-gene perturbation associations by differential expression of gene A following perturbation of gene B
Measurement: gene expression by RNA-seq

archaelysin family metallopeptidase 2.  (NCBI Entrez Gene Database, 51321)

Increased expression (237):
ETV2, ZAR1, CHIT1, ZEB2, IFNE, ZNF541, PDE7B, TLR6, C1QTNF9, NANOGNB, LMOD2, FAM167A, OSGIN1, FAM131C, GOLGA6A, AGTR1, SMIM35, SLC25A31, ALDH8A1, PLCD4, LY6H, PTK6, EVPL, MROH6, NMUR1,
PRRX1, DUXB, MBL2, GNLY, HLX, NDRG1, SRPX2, CFHR3, SLC5A1, FGF21, CCDC116, FAM187B, ASPDH, IL22RA1, PLIN4, CXCL1, HSBP1L1, OR1L6, OCSTAMP, TAS2R19, PRDM12, HMX1, GYS2, GFI1, SIRT5,
CA6, PCDHB6, WT1, TKTL1, OIT3, FOXR1, KCNJ4, OLIG2, CDRT15, FAM90A11, NECTIN4, GBP6, GBP1, YIPF7, MCHR1, CLDN16, CCER2, SCEL, GPR35, H3-5, ANGPTL8, HJV, ACKR5, TBC1D3I, PPIAP39,
AGA-DT, MAJIN, GARIN5B, CATSPERZ, GARIN1A, PLPP4, DNAAF1, TBC1D3B, IL6, GOLGA6L2, CHRD, NXPE4, CCDC17, WDR38, OAS1, OR2A1, RAET1E, IL5, PRR18, MYOT, SELL, ABCA9, BEST3, WNT9B, LRRC3C,
OVOL1, PRR4, SPDYC, INSRR, TAS2R3, EBF2, AQP1, APOL3, TMEM86B, CD80, CPA3, APOC4, GALNT15, PIK3R6, CGB2, DRD2, DRD5, PRSS54, HELT, INHA, THTPA, POTEI, TOPAZ1, ZNF132, SCP2D1,
RBFA, ABCA10, NUTM2B, C18orf63, CMPK2, ADGRF4, PPEF2, EXTL1, KLHL6, PRSS55, RGCC, TSKS, ABRA, IRX4, CXorf58, SLC38A8, BCL2L15, ALDH3A1, LY6G6D, C1orf105, IGIP, SERPINB2, SMCO3, BTBD19, FGF7,
LRRC24, CCDC170, NLRP11, PSMA8, HTR4, ST18, FRMPD1, ZC3H11D, ZPLD1, TG, PDCD1LG2, NLRP6, SIGLEC11, PGR, MPHOSPH6, GRM4, ZCCHC17, CER1, SH2D4B, UCK1, PGS1, PAPOLB, RNF114, RASGRF1, MTMR6,
EFHD2, MTBP, TIMM17B, AREL1, RPS16, SLC35C1, ZNF263, ATMIN, DENND11, PKD1L1, ARMCX3, NOC2L, TMEM185B, SLC9C2, TRPC3, NPIPA7, ECSCR, ZCCHC10, TMED7, TNFRSF6B, MICA, TIGD6, IRS2, BDP1, REEP3,
TRAPPC1, LMNA, EP300, RBM18, ZNRD2, CA7, CDK19, MMP3, MYO7A, CYB5R5, PPP1R3C, FAM110D, PCDHGC3, RBM44, CNTN5, SFTPD, GRIN3A, SYTL3, NUP88, TOMM40L, ONECUT2, MAGOHB, GTF3C4, TRNP1, GUCA1A,
PSME3IP1, HLCS, PPCDC, CENPH, NSMCE3, HUS1, HEXD, RPL10, DYNC1LI2, MID1, FKBPL, DTWD2

Decreased expression (107):
PRSS36, LDHD, NFKBIE, PROKR1, AGBL4, EDN3, RNF39, FNDC9, DUSP26, ABHD15, RASD1, ALAD, SEZ6L, PRR22, SULT2B1, FAM153A, ACOT1, CCR6, MYH15, SLC51B, FCMR, SLC6A12, JAML, PGAP4, CYP2E1,
SLC39A4, TMEM217, ARHGEF15, CISH, AKR1B15, MALRD1, PAGE4, P2RY13, PIGZ, MUC6, ADH6, TMEM45B, RRM1, LRRC20, CACNA1G, GTF2H2, MORN3, FZD5, BCAT2, ZFHX4, PDRG1, B3GALT1, GPRASP1, FMO3, KPNA7,
NPIPA2, KLF5, CRAMP1, KMT5A, FGF23, GAREM1, BTRC, SLC2A9, BHLHE41, PRSS50, NOL3, TBX6, HSPB2, SPATA45, OVCH2, CD247, SLK, TNNI3, GLO1, CDKN2AIP, HCN2, SLC6A15, SLC1A2, BATF3, PLA2G4B,
KCTD4, TMEM92, DPF3, VILL, CTSB, DDX10, ALG9, WFDC2, IRAK2, NEXMIF, PPARG, TMEM200B, CLPTM1L, FAM110B, ZNF649, ELAC1, SAXO1, ACAD8, SPEG, EPHX2, BNC2, ZNF579, C3, PPT1, TAPBP,
EGR1, NALF1, CRABP1, OSGEPL1, SLC15A1, RBM17, ASTE1
